# CPD002 MCF7 24H-oxibendazole-10.0

Organism: Homo sapiens
Source: Enrichr library LINCS L1000 Chem Pert
Set type: genes differentially expressed after treatment with a drug or compound
Resource: https://clue.io/

Up-regulated or higher (78):
ACSBG1, ADA, ADAM17, ADCYAP1, APBA1, APEH, AQP7, ARIH1, ATG12, ATP2B1, ATRAID, ATXN10, AVEN, BAHCC1, BBIP1, BHLHE40, BIRC3, BMP10, C1orf35, CACNA2D2, CCND2, CDC42, CDC42EP4, CDK17, CDKN2D,
CENPS, CEP76, CHMP1B, CHRNA4, CLDN15, CNPY2, COL4A3, COMMD8, CREBL2, CTBP2, CTSD, CYLD, CYP3A43, CYP51A1, DAPK1, DDX31, DMWD, DYRK2, ENDOU, EPOR, GATA3, GPR153, HNF4A, HOMER2, IPO9,
ITGA2B, KLHL21, LRFN4, MPZL1, NPRL3, ORC1, PGRMC1, PIGB, PLPBP, PNP, PRPF18, PSG3, PTGES, PTK2B, PTPN21, RAD50, SEC61A2, SFRP1, SH3BP5, SLC14A2, SNTB2, SOS2, SYK, TAF1A, TBC1D1,
ZNF443, ZNF821, ZNF83

Down-regulated or lower (89):
ACTB, ADRB1, ALDH18A1, ALDH3B1, ALDH9A1, ALDOA, ALDOC, ALPG, AMD1, AOX1, AP3B1, APBA3, APOL5, APOOL, ARHGAP35, ATP2A3, B4GALT7, BABAM2, BBLN, BLK, BNC2, BRD3OS, CALCRL, CALM1, CAMSAP1,
CASKIN2, CBLB, CCDC59, CCL5, CD3G, CD4, CD7, CDT1, CENPN, CES3, CIB2, CLEC1B, CLEC5A, CLN3, CLNS1A, CNOT3, COPS8, DHRS12, DHX9, DICER1, DLAT, DMTN, DNPH1, DUSP3, DUSP7,
EDA, EGFR, EHMT1, EPRS1, EPS8L2, EXOC7, FASTKD1, FLJ42627, FMO2, FOLH1, GART, GM2A, GNAI3, GTF2A2, H4C4, HADHB, IDUA, IGFBP1, IGFBP2, IL13RA1, ITCH, ITGB5, ITPK1, KIF14, LAGE3,
LRRC41, LSR, MYL9, NPHP4, NRCAM, PDIA6, PGGHG, TM9SF3, TOPBP1, TP53BP2, WASF3, WIPI1, ZNF10, ZWILCH
